LJP007 HA1E 24H-PD-0325901-10
Homo sapiens, Enrichr library LINCS L1000 Chem Pert

Set type: genes differentially expressed after treatment with a drug or compound
Resource: https://clue.io/

Up-regulated or higher (41):
EGR1, MINDY1, NEFL, TAP1, SHC1, PRAME, LYZ, SYNGR3, ALDH1A1, AKR1B10, CSTA, ALDH3A1, COL4A5, NUPR1, EGFL6, LAMP3, AKR1C1, FOLR1, IFI27, ICAM1, KANK1, TPD52L1, TSKU, RETREG1, RGS2,
TNFSF10, HOXC6, GATM, ENPP2, HLA-DRB1, CYFIP2, BAMBI, SLPI, CLU, CST3, SLC39A14, EVL, EGF, GSTA1, IGSF3, LTF

Down-regulated or lower (44):
- ALDH1A3 (aldehyde dehydrogenase 1 family member A3)
- ARHGAP29 (Rho GTPase activating protein 29)
- ARL4C (ARF like GTPase 4C)
- BIN1 (bridging integrator 1)
- CD36 (CD36 molecule (CD36 blood group))
- CEACAM5 (CEA cell adhesion molecule 5)
- CXCL14 (C-X-C motif chemokine ligand 14)
- DKK3 (dickkopf Wnt signaling pathway inhibitor 3)
- DPYSL2 (dihydropyrimidinase like 2)
- EFEMP1 (EGF-like fibulin extracellular matrix protein 1)
- EIF5 (eukaryotic translation initiation factor 5)
- FABP4 (fatty acid binding protein 4)
- FABP5 (fatty acid binding protein 5)
- FERMT1 (FERM domain containing kindlin 1)
- FJX1 (four-jointed box kinase 1)
- FOSL1 (FOS like 1, AP-1 transcription factor subunit)
- GLRX (glutaredoxin)
- GPATCH8 (G-patch domain containing 8)
- HACD3 (3-hydroxyacyl-CoA dehydratase 3)
- IGF1 (insulin like growth factor 1)
- IGHM (immunoglobulin heavy constant mu)
- ITGA6 (integrin subunit alpha 6)
- ITGB5 (integrin subunit beta 5)
- KCTD12 (potassium channel tetramerization domain containing 12)
- LHFPL6 (LHFPL tetraspan subfamily member 6)
- NRP1 (neuropilin 1)
- NT5E (5'-nucleotidase ecto)
- OLFM4 (olfactomedin 4)
- PAEP (progestagen associated endometrial protein)
- PAICS (phosphoribosylaminoimidazole carboxylase and phosphoribosylaminoimidazolesuccinocarboxamide synthase)
- PDGFRA (platelet derived growth factor receptor alpha)
- PHLDA1 (pleckstrin homology like domain family A member 1)
- PHLDA2 (pleckstrin homology like domain family A member 2)
- PNP (purine nucleoside phosphorylase)
- PRDX2 (peroxiredoxin 2)
- RGCC (regulator of cell cycle)
- RNASE1 (ribonuclease A family member 1, pancreatic)
- SPRY2 (sprouty RTK signaling antagonist 2)
- SRPX2 (sushi repeat containing protein X-linked 2)
- TACSTD2 (tumor associated calcium signal transducer 2)
- TM4SF1 (transmembrane 4 L six family member 1)
- TTC19 (tetratricopeptide repeat domain 19)
- UCHL3 (ubiquitin C-terminal hydrolase L3)
- UPP1 (uridine phosphorylase 1)
